PLA2R1
Homo sapiens, Harmonizome dataset LINCS L1000 CMAP CRISPR Knockout Consensus Signatures

phospholipase A2 receptor 1, 180kDa. This gene represents a phospholipase A2 receptor. The encoded protein likely exists as both a transmembrane form and a soluble form. The transmembrane receptor may play a role in clearance of phospholipase A2, thereby inhibiting its action. Polymorphisms at this locus have been associated with susceptibility to idiopathic membranous nephropathy. Alternatively spliced transcript variants encoding different isoforms have been identified.[provided by RefSeq, Sep 2010] (NCBI Entrez Gene Database, 22925)

Link: https://ncbi.nlm.nih.gov/gene/22925
Set type: gene perturbation
Association: gene-gene associations by differential expression of gene A following perturbation of gene B
Measurement: gene expression by L1000 assay

Increased expression (250):
S100A8 S100A9 AZGP1 CSTA CA2 TCN1 DEFB1 MFAP5 CXCL1 LTF SCGB2A2 GRB7 TMPRSS4 BID KRT23 FABP4 RUNX3 NUSAP1 ACSL1 MGLL CFH HSPA1A CXCL5 GAS1 ELANE
SLC19A2 TNFAIP2 TNFAIP6 VCAM1 INHBA MMP10 KRT14 TOX3 TSC22D3 ANKRD10 MT1X TMEM176B SLC39A14 IGFBP2 CCL20 PCNA DRC9 PTER DSE SERPINB5 CITED2 IL15 KRT7 SLC31A2 RPS4Y1
MYRF GREM1 S100A7 DAXX SLC1A1 DCN SLC1A3 BIRC3 CD9 CP YBX3 DIPK1A CFD HSD11B1 ADAMTS5 CRISPLD2 PTGES GATM TMEM45A SDC4 ENPEP S100A12 PIP NAXD CYB5A
CCL19 BTG1 PERP PDZK1 MYB DEPP1 TNIP1 AKR1C3 BIK SERPING1 IDO1 C1R RNPS1 NNMT KLK8 TFF3 CD55 S100A2 CXCL12 CALML5 EGR3 MCOLN1 AOX1 IRS2 S100A14
PIN1 IL1R1 LRIF1 PSCA TPD52L1 NIT1 CLCA2 CMAHP TSPYL5 TSPAN8 GRAMD2B SMPDL3A APOD LIMK2 RUNX1 B3GNT2 RBPJ ANPEP AMDHD2 CEBPB C1S PCOLCE2 SLC43A3 HOXC6 SLC38A2
ARG1 ARHGEF10 SLC2A1 EGR1 PAWR FXYD3 CRK EPYC TBC1D8 IKZF1 NAT1 ECM2 SOD2 SAP30 RAB9A SOX4 EIF1AY ASS1 KDM5D TPPP3 SLC30A1 KYNU TOB1 MRPS12 BHMT2
KMO SLC38A1 MID1IP1 CLIC2 PLAAT3 HSPA2 GSTA1 SLC38A6 NFYB ATG101 FABP6 SLC6A8 RRAD STK26 DUSP10 FGFR1 HOXC10 SERPINB3 CST7 STX4 BCL2A1 EREG UGT2B4 HTATIP2 MNS1
MAP3K8 CA12 MMP19 MELK TUFT1 TRIM29 SLC7A11 RND3 UAP1 TLR4 ETNK1 ZKSCAN1 PANX1 HSPA4L KRT17 POLR2I CFB LARP4 JMJD6 ANAPC10 CASP4 KRT6A SLC25A46 EMX2 COX7A1
KLF9 CD36 PSMD3 CD82 LYPD3 IRAK3 MUC1 RCAN1 ACKR3 CENPE NUPR1 ZMYM2 TLCD3A SLC44A4 CRIP1 RGCC SNRPB HSPH1 NRBF2 AKAP8L KLK6 ACKR1 SERPINB7 CXCL9 PSPC1
SLC20A1 ADIRF CDC37L1 ZNF165 GBA1LP GAS6 THY1 CCL18 GCK FMO3 CYB5R2 INPP4B BTF3P11 FOSL2 SUPV3L1 COL11A1 ZNF281 LAD1 BAG1 CYTIP CHN1 RAD23A RAF1 MIPEP ANGPTL4

Decreased expression (249):
SIRT3, EIF5A, GNAS, XIC, DLK1, ID1, PCP4, LMO3, TFPI2, OLFM4, FCGBP, A2M, KCNJ16, SNAP25, LGALS1, NRGN, AFP, GPC3, LDOC1, PEG3, DKK1, SPINK2, MYH10, MYBL1, RGS4,
PEG10, MATN2, BLTP2, COL2A1, NAV2, IFIT1, PPBP, ID3, IFITM1, COL4A5, GSTM3, SFTPC, FRZB, MAP1B, CLCA1, IGF2BP3, PDIA3, DMBT1, MEF2C, PTN, SCG5, KIF1A, PF4, ATP8A1, CHP1,
ZBTB20, PDE8B, LRRN3, CLIC3, NKX2-1, CPE, MOXD1, CRABP1, SRC, IFI6, UCHL1, APLP2, BEX1, HOPX, PPP1CB, LAPTM4B, NFAT5, TG, FN1, ABCG2, RB1, CHKB, LAMB1, NPTX1, CREB3L2,
AKR7A2, IGSF1, CDC42, JCHAIN, ENPP1, HSD17B11, GIMAP4, NELL1, HEY1, SFTPA2, CEACAM7, APOA2, AQP4, PDE4D, EPHB2, TNNC1, MAOA, SERPINA1, PNMA8A, OPHN1, CTNNB1, MAP2K6, LRRC17, ENOPH1, ATP1A2,
COL9A2, ID4, MICAL2, ZNF721, ISG15, ZG16, SLC26A3, ENC1, CASP10, PARM1, PNMA2, MLLT3, LPCAT1, AP2B1, CD177, TXNIP, ZNF160, JUND, GGT1, PRSS3, ATP10B, KCNJ2, SCD5, BNIP3, ATP2A2,
AKR7A3, DYNLL1, AHCY, ATP8B1, SMARCA1, NEFM, ENDOD1, GJA1, C1orf56, NUTF2, HAMP, MS4A12, SERPINI1, LOC283683, VCL, PAMR1, HNRNPA3, ADK, STT3A, EDNRA, SVIL, NR3C2, GPA33, FGA, PBX3,
TEAD1, ARMCX2, ARID4A, DUOX2, CX3CR1, SV2A, SFTPB, FHL1, ASGR2, FASN, NXPE4, GPD1L, MSX1, ARSL, SRGN, ISYNA1, ICAM2, RGS17, STUB1, PRR11, TUBB2B, PCSK1N, PRKCA, CHIT1, RAB6B,
NDRG3, CA4, NCAM1, FAM171A1, COL1A2, PTP4A3, EDIL3, TTC3, SOBP, FGG, TBL1X, G3BP2, LAPTM5, HELLS, NPY, ELAVL4, BTNL8, PLA2G2A, EFR3A, R3HDM4, POLR2D, CTSZ, RCBTB2, SEMA4F, ADD3,
SEPTIN6, FGF1, TMEM41B, MGP, AHSG, PFN2, SLIT2, COL9A3, IFIT2, STMN2, HHEX, H2AZ2, RPN2, TIPRL, CCNI, SLC6A4, NAP1L1, ALDH1A2, RIC8A, HBZ, TMEM35A, NEBL, CGA, RAD21, CD48,
UTRN, NBL1, CMPK1, LTA4H, HAPLN1, MXRA7, CERK, PTCH1, SNX7, HMGCS1, NELFCD, TBX3, SNHG14, IL1RAP, ADGRF5, ECM1, HDAC9, AQP1, GTF2H2B, ZC3HAV1, ATP7A, MXRA8, FABP1, MEIS2
